Organism: Homo sapiens
Source: Enrichr library LINCS L1000 Chem Pert
Set type: genes differentially expressed after treatment with a drug or compound
Resource: https://clue.io/

Up-regulated or higher (218):
AASS, ABCA4, ABCF2, ABHD2, ACO2, ACSF2, ACTG1, ADCY2, ADH5, ADRB3, AK2, AKR1B1, AKT1, ANP32A, ANXA4, AP1S1, AP2S1, AP3D1, APEH, APMAP, APOC4, APOE, APOOL, ARHGAP19, ARHGAP28,
ARHGAP35, ASAH1, ASB4, ASGR2, ASRGL1, ATP11A, ATP1A1, ATP5F1D, ATXN10, AVP, AZGP1P1, BAP1, BCKDK, BCL10, BSN, BTD, BTF3P11, C11orf71, C2CD5, CA14, CACNG4, CACNG5, CALM3, CAPN10, CASP6,
CASQ1, CAST, CAV1, CAV2, CBLL1, CBX3, CCDC25, CCL25, CD40, CD55, CDC14B, CDC5L, CDH3, CDKN2D, CENPS, CEP170, CEP57, CEP72, CEP76, CETN1, CHKB, CHMP1B, CHRNA9, CMAS, CNPPD1,
CNPY2, CNTN1, COL1A1, COX16, CPD, CRCP, CROCC, CRTC3, CRY2, CTBP1, CTRB2, CYP2R1, CYP2W1, DAPK1, DBH, DCAF11, DDB1, DNAH6, DNAI2, DNAJA2, DTX2, DYNLT1, EIF1AX, EIF3M, EML4,
ENPP1, EPHX2, ERAL1, ERLIN1, ESR1, FAIM, FBXL12, FLJ42627, FLNA, FLT1, FOXRED2, FSCN1, FSD1, GABRA3, GABRB3, GATA1, GHR, GMFB, GNL3L, GOLGA1, GPC4, GPM6B, GPR107, GPR22, GPR37,
GRID2, GRN, GTF2H3, GYPA, GZMA, H4C4, HCG4, HCRT, HEMK1, HIC2, HIGD1B, HIGD2A, HNF4G, HNRNPAB, HSD17B11, HTT, HUS1, ICA1, IER3, IFNW1, IFT122, IKBKB, IL13RA1, IL22RA1, ITGBL1,
ITPR1, ITSN1, JPT2, JUN, KCNJ1, KCNJ12, KIAA0485, KIF2C, KIF5C, KIR2DS5, LAP3, LDAH, LDB3, MAIP1, MAPRE3, MNAT1, MPIG6B, NABP1, NFATC3, NKAPD1, NOP14-AS1, NOSIP, NOTCH1, NPHP1, NPHP4,
P4HTM, PAX4, PDGFRA, PKP3, PLCE1, PPFIA1, PPIL2, PROM1, PSIP1, PTGES3, PTN, RAD50, RAD51C, RAP1GAP, RENBP, RNGTT, SMNDC1, SNCA, SORBS3, SPAG7, STIMATE, SYK, SZRD1, TAF4, TALDO1,
TANC2, TANK, TBC1D1, TBC1D9B, TBXA2R, TGFB2, TKFC, TLCD3A, TMEM97, TRAPPC3, TSKU, UBE2C, UBQLN2, VAV3, VWA7, WIPF2, ZNF148, ZNF512B

Down-regulated or lower (117):
ABCD1, ACAT1, ACTR5, ADCK2, ADGRB3, AJAP1, ALOX5AP, AMACR, ANKRD27, ANKRD36BP2, ANXA5, APAF1, APPBP2, ARHGAP25, ARHGDIB, ARHGEF40, ARMC8, ASB1, ATIC, ATP5MJ, ATP6V1D, ATP8B4, AURKA, BAD, BCAN,
BEND5, BHLHE40, BLMH, BMP15, BTN3A1, C2CD2, CASP10, CCL22, CD164, CD47, CD84, CD86, CDC16, CDC6, CDKL5, CENPQ, CES3, CHIC2, CNIH1, COX7A2, DAXX, DDX19A, DDX3X, DEGS1, DNAJB6,
EED, EGFR, ENOPH1, ERAP1, EXO5, EXOSC2, FAM53B, FAR2, FCAR, FERMT2, FGFR2, FOXG1, FPGT, FRAT1, FXYD6, GAR1, GAS7, GFI1B, GGA1, GMIP, GNA12, GNAL, GNB1, GOLGA7, GPATCH3,
GPR25, GRK3, GTF2A1, GUCA2B, H2AC8, H2AZ2, H3-3B, HAMP, HDAC3, HIF1AN, HROB, IDH1, ITGB5, KIAA0319L, KIF18B, LPGAT1, LSR, LYRM1, MAP4K4, MAPKAPK2, MRPL19, NCK2, NENF, NRAS, OXCT1,
P4HA2, PAICS, PCM1, PRUNE1, PSME2, RECK, RPN1, RUVBL1, STAT5B, TMEM242, VAT1, VCP, WASF3, ZC2HC1C, ZDHHC6, ZNF783, ZNHIT2

Set: CPC006 PC3 24H-tw 37-10.0
